Hydroxyurea-400 mg/kg in Saline-Rat-Bone marrow-1d
Rattus norvegicus, Enrichr library DrugMatrix

Set type: genes differentially expressed in rat or human cells and tissues after a compound
Resource: https://ntp.niehs.nih.gov/drugmatrix/

Up-regulated or higher (311):
Slc40a1, Cd63, Mdh2, Vim, Nipsnap3a, Bzw1, Ndufb7, Fkbp11, Btf3, Maf, Cebpd, Dcn, Atp5mc3, Zfp36, Ivns1abp, Spp1, Inpp5b, Arap1, Acta2, Plac8, Grn, Pdlim1, Srm, Selenof, Txn1,
RGD1561181, Col10a1, Ly86, Dpp7, Acsl4, Ptpn11, Cope, Penk, C1qa, Apoe, Cox5a, Psma4, Rnps1, Srgn, Manf, Bcap31, P4hb, Hspa5, Zfx, Immt, Usp5, Selenop, Lsp1, Cdc42, Macroh2a1,
Rtl8a, Ptpn6, Anapc5, Cd53, Tyrobp, Col6a3, Farsb, Cd74, Ceacam1, S100a16, F5, Rheb, Sumo3, Gars1, Vcam1, Fcna, Gpx8, Kdelr2, Stard7, Rassf5, Fcnb, Pgam1, Tmem147, Ctla2a, Aif1,
Col4a1, Gusb, Prps1, Cavin3, Rps6, Col5a1, Psme1, Ndufa5, Rbis, Tmem97, Slc25a3, Fbxl5, Ppp1r18, Dnaja2, Dstn, Ppp3ca, Snx5, Ctss, Arf4, Sh3bgrl3, RT1-DMb, Ccnd2, Pum3, Dynll1, Copa,
Prg2, Ptprc, Taldo1, Tpm4, Cxcl12, Ccl5, Spcs3, Tmed7, Gspt1, C2, Psma6, Col1a1, Lgals3bp, LOC366772, Ap1s2, Ssr2, Cfl1, Metrnl, Ddx27, Cert1, Pgk1, Rpl10a, Arl2bp, Vmp1, Eif4a1,
Tnc, Atp5f1a, Gstp1, Ccdc80, Rcn3, Rpl29, Irf7, Snw1, Msl1, Mgst1, Col6a1, Rbm3, Atp5pb, Clec4a3, Gmfg, Cisd1, Tpm2, Psma2, Dync1i2, Ccl6, Stk10, Rps19, Rps10, Mrpl17, Lrpap1,
RGD1563521, Hp, Tagln, Hmox1, Smpd1, Tram1, Pttg1ip, Ola1, Psmc1, Rnf130, Hspe1, Atp5mc2, Mrfap1, Sod2, Hspa8, Abi3bp, Slco2b1, Lypla2, Fcgrt, Rasa3, Rps20, Rps8, C1qbp, Lamp1, Tcp1,
Rad23b, Atp6v1a, Uba2, Itgb2, Oas1k, Tmed10, RT1-Da, Bri3, Dock8, Glul, Arhgdib, Fhl1, Npy, Pcbp1, Mgmt, Plod2, Nme1, Tceal8, Ttyh3, LOC100910973, Ppif, Hmgn1, Ostf1, Cndp1, Gpc1,
Nomo1, Itm2c, Wdr1, Cnn2, Slc12a2, Sypl1, Col9a2, Apoa1, Ldha, Ywhah, Lamp2, Npc2, Smap2, C1qc, Sec11a, Rab5if, Psmb10, Eif4ebp1, Ibsp, Degs1, Id3, Gpx3, Shisa5, Skap2, Sub1,
Ppa1, Tagln2, Tmem176a, Cuta, Tln1, Stt3b, Sdf4, Nme2, Npm1, Tmem50a, Mif, Rpl21, Acaa2, Chst12, Nsun2, Adamts9, Tsen34, Tspan3, Ptcd3, Lcp1, Septin5, Myadm, Cdv3l1, Sparc, Rpl23,
Etnk1, Arl8b, LOC120101643, Thada, C1qb, Pacc1, Cd48, Nfe2l2, Wdr13, Lgals1, Phb2, Vdac2, Rbpms2, Rhog, Usp14, Rack1, Dnase1l3, Mmp9, Mtarc2, Ubl3, Hnrnpk, Nkg7, Cbln2, Cotl1, Mrps7,
Alox5ap, Pnp, Gpnmb, Rsl1d1, Plbd2, Lrg1, Tmed9, Gja1, Rpl10, Cstb, Atp6ap2, Acp5, Fcmr, Diaph1, Psme2, Gpsm3, Mgp, Ldhal1, Pcolce, Dusp7, Fabp4, Vdac3, Il2rg, Marcks, Snrpel1,
Nedd4, Fgl2, Flna, Ifngr1, Txnip, Dnpep, Clns1a, Rnasek, Pdcd6ip, Laptm4b, Itpa

Down-regulated or lower (289):
Ppm1a, Prdx2, Copb2, Ca2, Adora3, Ndufb8, Cdc25b, Son, Akr1a1, St3gal5, Atp5mc1, Haus4, Arl4a, Tcp11l2, Mylk2, Dek, Alas2, Cyb561a3, Arl5c, Ezh1, Top1, Psmc4, Kat2b, Gch1, Kmt5a,
Ypel4, Prf1, Cirsr, Dhrs1, Trir, Puf60, Kel, Hbs1l, Fem1b, Dnajc9, Cxxc5, Fn3k, Hmga2, Tmcc2, Wbp2, Xpo7, Zfand6, Isca1, LOC120102456, Ubl4a, Rnaset2, Tbce, Mkrn1, Capn15, Sertad2,
Lig4, Cic, Rpl39, Sert1, Ran, Gsta2, Ube2j2, Igfbp5, Nlgn2, Exosc7, Carhsp1, Fancd2, Bsdc1, Hmgb1, Gda, Popdc2, Btg2, Rps11, Trak2, Nedd4l, Tacc3, Tubb5, Psmb3, Mrps5, Hp1bp3,
Mpst, Tmem14c, Ap2m1, Usp32, Bcas2, Prc1, Ptpa, Clk3, Calm3, Ptp4a3, Mxd3, Rsad2, Fam120a, Abcb6, Incenp, Eef1e1, Tcf19, Ghdc, Orm1, Tprg1l, Ncapd2, Ubqln4, Anxa1, Atosb, Rpsa,
Tardbp, Fech, Dhrs11, Pecr, Spc24, Gadd45a, Nfe2, Pcna, Maf1, Lig1, Rec114, Tlnrd1, Mag, Hectd1, Bloc1s2, Dnmt1, Use1, Ppp1cb, Tspan8, Lyz2, Sdhb, Rps17, Clk4, Cnot8, Psme4,
Asns, Syvn1, Cnppd1, Tpt1, Bap1, Lbr, Fbxw5, Anp32e, Pip4k2a, H1f0, Cyb5a, Blk, Abtb1, Alox15, Ctbp1, Glod5, Gclm, Kifc1, Cd36, Rmnd5a, Selenbp1, Atg101, Bola3, Cdkn3, Hdac1,
Hmbs, Slc4a1, H2ax, Nap1l4, Mob2, Pck2, Ip6k1, Stmp1, Vps51, Memo1, Tacr1, Pabir1, Rnf10, Cenpt, Tmpo, Ciao2a, Ube2b, Stmn1, Pkib, Nxt1, Usp7, Glcci1, Akt2, Cdip1, Pnrc1,
Slc30a9, Synj1, Dut, Nop53, Smox, Ikzf5, Psmd2, Asb6, Cnot9, Eif5, Grk2, Minpp1, Fth1, Tuba1b, Psmd3, Cdr2, Chst10, Tfrc, Wdr45, Srsf5, Rpl6, Bst1, Rps15, RGD1564906, Ifrd2,
Slpi, Anapc2, Arf5, Gypc, Tubb4b, Mybl2, Kcna2, Als2cl, Smc3, Ybx3, Rpia, Cdkn2c, Rpl32, Nup210, S100a9, Smad5, Rab27a, Anapc11, Prph, H2az2, Fam111a, Rbm8a, Psmd5, Ccna2, Slc16a1,
Hmgb2, Cnp, Cmpk2, Furin, Creg1, Brpf1, Gclc, Dazap1, Rps3a, Sfpq, Ncaph2, Eif2ak1, Ucp2, Kcnn4, Msrb1, Dennd5a, Tor1aip1, Gtpbp2, Mki67, Plcl2, Fam117a, Ccni, Kmt2b, Rfc3, Alad,
Hmgn3, Gpcpd1, Lsm14a, Hopx, Mmp14, Ewsr1, Slc7a9, Psmd13, Csde1, Urod, Cpeb4, Bach1, Nmnat3, Mdc1, Gata1, Cdc45, Bcl2l13, Emb, Fbxo7, Akap17a, Hipk1, Mpp1, Hemgn, Gpsm2, Tmem256,
Tpcn1, Rnf19a, Lyl1, Bpgm, Limd2, Khk, Ypel3, Inhbe, Nudt4, Fam89b, Abcb10, Bnip3l, Csrp1, Ebf1
